Organism: Homo sapiens
Source: Harmonizome dataset LINCS L1000 CMAP Signatures of Differentially Expressed Genes for Small Molecules
Set type: small molecule perturbation
Association: gene-small molecule associations by differential expression of gene following small molecule perturbation
Measurement: gene expression by L1000 assay

Increased expression (139):
HSD17B6, CHGB, GPX3, NLRP2, NDFIP1, SLC1A1, IGFBP5, COL11A1, ADA2, TSPAN13, COL5A1, CFB, COL5A2, MARCHF6, ANKRD10, RSRP1, STOM, ST18, WDR26, MFAP5, IL2RG, 1060P11.3, OGT, PCK1, IDS,
KDM3A, IGL, AZIN1, MTSS1, FAM117A, CA2, INSIG1, ITM2A, MAN2A1, MN1, EPHX1, TOB1, DNAJC6, TRAM1, CD46, DNAJB6, MYO1D, TRIL, ITM2B, NDRG1, TPD52, HSPA6, RRM2, ATP6V1G1, SRSF7,
H1-2, CLEC2B, GLUL, PRKDC, COMP, DIPK1A, SCD, SEL1L, PDLIM3, ACKR3, IFNGR1, MZB1, HBP1, ASS1, PCSK1, RNF167, CXCL13, CCNG2, TMT1A, CDKN1A, CPE, FABP4, IGFBP2, SPARCL1, PAPSS1,
HERPUD1, LAMP2, OGA, THY1, CALD1, RGCC, IGHM, BAMBI, RB1CC1, DCN, H2BC12, TOX3, SPTAN1, SQLE, ARHGAP32, PMAIP1, IFI27, BTG1, DNAJB9, GAS1, RMND5A, CXCL10, A2M, ZFAND5, SAT1,
SQSTM1, APLP2, GCH1, SULF1, PGK1, CADM1, STX1A, BSG, LUM, DEPTOR, TMEM259, SERPINI1, CRIP2, UBE2A, TIMP3, CHI3L1, COL15A1, CXCL9, TMEM59, H2AC6, BNIP3L, ASPN, BRD2, YWHAE, EIF5,
DMTF1, RGS2, HILPDA, H2BC12L, THBS2, TCF4, H2BC5, PEG10, ZDHHC11, MAN1A1, NFIL3, HLA-DQA1, TPP1, SCPEP1

Decreased expression (100):
ACTN1 ADORA2B ALCAM BEX1 BIN1 CARD10 CBR3 CCDC86 CHMP6 CIAPIN1 CTPS1 CXCL8 CYTH1 DCLK1 DKK1 DLC1 DUSP4 EDN1 EGFR EMP1 EMP3 ERAP2 ERBB2 ETS2 F2RL1
FBL FHL2 FOSL1 FPGS FXYD5 FZD2 GLIPR1 GPR171 GTPBP8 HOXB2 HOXB6 ID4 IER3 IFITM2 IFITM3 IGF2BP3 IGHD INPP4B JUN KEAP1 KLHL9 LAPTM4B LPAR1 LXN MAGEF1
MAP1B MAP2K3 MECOM MET MLLT11 MOK MRPL23 MYC NETO2 NPTX1 NRG1 OLFM4 OXTR PDGFC PDLIM2 PHLDA1 PLAC8 PLAUR PLK2 PNN POLE2 PPIF PSMD2 PTX3 RASA1
RCAN1 RFC2 RHOBTB3 RNASE2 RRS1 SLC25A37 SLCO1B3 SMAGP SMURF2 SORBS3 SORD TACSTD2 TCN1 TFAP2A TFF1 TFPI2 TGFBR2 TIMM9 TM4SF1 TRIP6 UGCG VCAN ZIC1 ZNF586 ZNF91

Gene set: BRD-U29336476_-666_HA1E_6.0_h_10.0_um
